Organism: Homo sapiens
Source: Harmonizome dataset Carcinogenome Chemical Perturbation Carcinogenicity Signatures
Set type: small molecule perturbation
Association: gene-small molecule perturbation associations by differential expression of gene following small molecule perturbation
Measurement: gene expression by L1000 assay

Increased expression (43):
PPARG, HMOX1, TXNRD1, POLD4, MTHFD2, ASNS, PCK2, ALDOC, PHGDH, DHRS2, GLRX, KDM5A, YTHDF1, SERPINE1, XPOT, IARS1, TRIB3, CLNS1A, BAG2, ACAA1, GARS1, CTSL, RBP4, MRPL48, PROCR,
MID1IP1, CERS2, INPP1, SPRR3, CDK7, EIF4EBP1, RHOB, ATP6V1G1, VLDLR, GFPT1, COCH, DKK1, KLF2, ACY1, SEL1L3, CEACAM6, SLC35G2, CXCL8

Decreased expression (79):
KRT14, CTNND1, COG7, HAT1, PUF60, CDKN1B, NCAPD2, PSRC1, PCNA, PLK1, TENT4A, CCNB2, AGBL5, CDC20, PARP2, CDCA8, OSGEP, TRAPPC3, NUSAP1, DNALI1, DSG2, PSMB8, CD101, TEP1, NRIP1,
KIF20A, KRT15, RBBP8, CCNB1, PPP4C, DRC11, APEX1, ICAM4, ARRB2, BEND5, MXD3, CYB5R5, CSPG5, CYBRD1, MKKS, NCAN, CELSR2, ZNF629, JRK, CCDC25, DNAJC4, CRNKL1, IER5, TRMT2B, KIF22,
ZNF587B, STAB1, CDK20, TNIP1, VPS35L, HDAC3, PLCB3, DOK2, KIF15, CCR2, MRPS15, NRBP1, CLBA1, LALBA, COL9A1, SORBS3, ATP6V1B1, FRZB, OSGEPL1, IFT22, HMG20B, COPS7A, CSN1S1, BBOF1, UBAC1,
CNTLN, ARC, FCGR2B, HIRIP3

Gene set: CRCGN017_MCF10A.TP53.M_24H:H16
caffeine 101.98 um perturbation at 24 h in MCF10A.TP53.M (Carcinogenome)
